Organism: Homo sapiens
Source: Enrichr library L1000 Kinase and GPCR Perturbations
Set type: genes differentially expressed after knockdown, knockout, mutation or overexpression of the named gene
Resource: https://clue.io/

Up-regulated or higher (300):
TAS2R13, CCL25, CHRD, RAB33B, POM121L9P, MAGEB3, GNG13, PEX11A, TNR, MAGEB4, CDC73, TAT, CPLANE2, QTGAL, LRP2BP, ONECUT1, PCDHA2, CRHR1, SYF2, CDKL5, KIF5C, SCNN1D, CCDC30, UBC, ZC2HC1C,
CAMK2A, DIAPH2-AS1, SNAP25, TRPC7, RUNDC3A, BCAP29, NOL10, ATG2B, STXBP5L, IFT56, PRKAR1B, BCL2L10, IZUMO4, PHAF1, TRAV8-3, LPAL2, EXOG, ADPRH, PCDHA5, LRFN3, BTN2A3P, PRKN, TMEM151B, FETUB, ALKBH4,
ADAM15, MADCAM1, ATF2, KIF25-AS1, CPS1-IT1, FLJ11292, ARHGEF15, NKX2-8, ARHGDIG, CCDC177, SLC49A3, STX18, LOC157562, MGAT5, OR2B2, UCN, OR52A1, KLHL20, MS4A5, KIF25, ITSN1, CFAP410, RYR2, TNFRSF10C, AANAT,
ARHGAP26, LOC440792, QTRT2, ADRA1A, MED31, AMOT, ARSD, TCP10L, SIN3B, CCDC57, NDUFA2, FLT4, YIPF1, PDE7B, R3HDM1, CABP5, RBM19, NPY2R, MEF2D, BMP8A, COLQ, SLC7A2, ACAD10, ZNF112, N4BP3,
STRN3, NCBP3, FLJ13224, INTS3, ZNF576, TNFRSF14, SHBG, CEP83, TNFSF12, H2BC10, F2RL3, PRKCG, PARD6B, ASMTL-AS1, SUPT7L, TMPRSS15, GFOD2, B3GALT5, CCNJL, CLN8, ERC2-IT1, B3GAT3, ALDOAP2, CCT8, YTHDC2,
STX2, LOC644450, ABCB11, GPLD1, IFNA6, PHF24, CPLX2, KLHL1, CACNA1C, ZBTB7B, IBA57, GRM1, LOC100131510, RGS12, LOC647070, FAM13C, DKFZP547G183, TIMM8A, MYCT1, PRPF18, H2AC15, SPAG7, EFCAB6, H2AC4, SEMA7A,
SOCS7, SLC6A7, MUL1, GABRA3, IFT140, SLC4A5, PDPR, S1PR2, DCAKD, ABHD6, ADAM22, TSSC4, PTDSS2, SETD4, CCDC40, ACE, WNT8B, BFSP2, CFAP74, FKRP, SLC17A7, ZNF518A, PPIEL, MASP2, TRO,
TBKBP1, DOCK6, DISC1, ATXN3, MBD5, NPHP4, C8orf44, MFNG, LAMB4, AVPR1A, HIC1, MINDY2, SLC14A2, NEUROD2, PAX4, KCNAB3, MAP9, BCKDHA, BRWD1, BSN, NPTXR, MAN1A2, TMEM242, PAK5, MTOR,
SH2D3C, GFRA2, C5AR2, ACKR2, MAPK11, GDF2, LOC730227, VENTXP1, TRIP11, DOC2A, KCNH6, ADM2, RNF185, SPATA6L, BEAN1, ANKS1B, LOC100130331, GAS8-AS1, ZNF771, CYP2A7P1, UNC5C, SCN8A, TSPY1, TK2, GPR135,
PHF3, RAD52, MGAT3, FOXN3-AS2, UNC13A, IL21, PDE3A, BTBD8, KANSL3, PAFAH2, SIGLEC9, KCNJ9, CHRNB4, IFT54, ATP2B3, FRMD4B, ZNF132, GRTP1, FAM186A, MMP17, MIA2, CLBA1, LMX1B, MBL1P, ZFTRAF1,
KIAA0319L, URB1, PDIA2, ACKR5, CBLN1, FRK, CLEC1A, TAOK2, CADM3, SRGAP3, RPS16, DLX6, ABCG4, NPC1L1, CPNE7, CHRNA4, TTI2, SLC26A4, ASIP, H2BC21, KDM8, ZSCAN2, EIF4G3, AGBL2, GNB3,
L3MBTL1, AAK1, SLC35F6, TLX2, PCDHA9, DAB1, AKAP10, PDC, ACHE, TAS2R16, FAM224A, LARGE1, GABRA6, CCDC22, NSUN3, KLK14, ZBTB48, PLA2R1, ANKMY1, PCNX2, PCDHGA1, VPS41, ATPAF2, FN3K, SLC12A4

Down-regulated or lower (300):
AAR2, ADAMTS13, ADARB2, AKAP8, ANGPT4, AP4E1, AQR, ARHGAP1, ARHGAP11A, ASIC3, ASIC4, ATAD5, ATP1B4, ATXN2L, AVPR1B, BAHD1, BICDL1, BLCAP, BMP3, BMP8B, BOK, BPNT1, BRCA2, BTG4, C10orf95,
C14ORF56, CAV3, CDC25C, CDK13, CDON, CDY1, CENPO, CEP250, CHAT, CHML, CHST3, CINP, CKAP2, COL19A1, COMMD4, CRACDL, CRKL, CRYGA, CRYGB, CSNK1A1, CTDSPL, CYLD, CYP20A1, DCAF1, DGCR11,
DGKE, DHX35, DIS3, DNM2, DOCK5, DRG1, DSCC1, DUSP7, DUT, E2F1, EIF4EBP2, EIF4G2, ELOA2, EMILIN2, ENOSF1, ENOX2, ETV3, EVPL, EXOC6B, EXOSC2, FAM204A, FAM90A1, FASTKD4, FGF16, FKBPL,
FLJ11710, FMNL1, FN3KRP, FOXN1, GABRB2, GADD45GIP1, GDF11, GH2, GLE1, GLMN, GLP2R, GLRA1, GP6, GPR176, GPR32, GPR6, GRIK3, GRM8, GUCA1A, H2AP, H2BC15, H4C13, HCN2, HERC3, HES2,
HNF1A, HOXC11, HOXC8, HPS6, HRH4, HS3ST3B1, HTR4, HYAL3, IFNA21, IGKV1D-8, IL12B, IL12RB1, IL17RC, IL1RAPL2, IRGC, IST1, ITPR3, JAK3, KANK1, KCNA1, KCNH1, KIAA0087, KIF1C, KIR2DL1, KIR2DL3,
KIR2DL5A, KIR3DL1, KIR3DX1, KRI1, KRT19P2, KRT8, KTN1, LILRA5, LIMD1, LIN7B, LINC01587, LINC02249, LOC100127972, LOC100131532, LOC1720, LOC257152, LOC729164, LONRF3, LPO, LRRC75B, LRRN2, LUZP2, MAP7D3, MAPK13, MAPKAPK5-AS1,
MBNL1, MIR600HG, MKRN7P, MLL4, MPL, MRTFA, MTNAP1, MTNR1A, MUC7, MUSK, MYF5, MYO19, NCAPH2, NCBP1, NCR1, NCR2, NDUFAF5, NECTIN1, NENF, NFKB2, NIPAL2, NPFF, NPFFR1, NPPB, NPRL2,
NR2F6, NUDT7, NUP205, OPRD1, OR10C1, OR2J3, OR7A10, OR7A5, OR7C1, OR7E24, OTOF, OVOL1, P2RX2, PACC1, PAPOLB, PAPPA, PDE1C, PDS5A, PHF2, PIK3R2, PIN1P1, PITX3, PKMYT1, PLA2G2F, PLAGL2,
PLK4, POLG, POLR2C, POLR3C, POU3F4, PPIL6, PPP2R5D, PRDM11, PRDM9, PRSS23, PSMB5, PTGDR, PTPN1, PTPRJ, PUS7L, PVT1, PWAR5, RAB27B, RABL6, RAD51, RAD51B, RANBP1, RAP2A, RB1, RBBP9,
RGR, RHAG, RPL12, RPL19, RPL30, RPL32, RPL7A, RPLP0, RPLP1, RPN1, RPS10, RPS15, RPS15A, RPS23, RPS3, RPS6, RPS6KB2, RPSA, RPUSD2, S100A5, SDHB, SENP2, SENP5, SKA1, SLC18A3,
SLC19A4P, SLC5A12, SLC5A2, SLC6A2, SLC7A1, SLC7A5, SMAD9, SMIM2, SMR3A, SNTB2, SOX14, SRCAP, SSTR1, ST8SIA2, STK38, SYPL1, TBL1Y, TBL2, TCP10L3, TEX13A, TFAP4, TMCO1, TMEM106B, TMEM214, TMEM63A,
TMEM94, TNK2, TPR, TRAIP, TRGV5, TRIM29, TUB, TUBGCP5, UCP3, UPK2, USP2, USP49, USP53, VGLL3, WDR76, WRNIP1, YEATS4, ZHX3, ZNF174, ZNF236, ZNF419, ZNF710, ZNF778, ZNRF4, ZPR1P1

Set: MAPK13 knockdown 96h HEPG2
